Silenced gene: ACER2
Species: Homo sapiens
Database: CM4AI KOLF21J CRISPRi Gene Perturbation Atlas, Harmonizome

Up-regulated genes (192):
ACRBP ADAMTSL5 ADAT3 ADTRP ANGPTL7 ANKRD30A ANKRD34A ANKRD63 ARHGAP15 ARMS2 ASB4 B4GALNT1 BBS9 BMP5 C10orf105 C11orf16 C17orf114 C6orf58 C9 C9orf57 CABCOCO1 CAGE1 CCDC38 CD101 CD164L2
CDH26 CELF3 CELF6 CGB7 CLDN14 CLEC14A CLEC18C CLIP4 CNOT2 COL20A1 COL9A2 COXFA4L3 CRB1 CSTL1 CTNNBL1 CTSS DCST2 DDC DEFB124 DLD DPEP2 DRP2 EDN3 EIF2S3B ERAS
EXOC1L EXTL1 FBXO47 FGF20 FIBIN FUT3 FYB2 GABRR1 GAREM2 GFRA3 GGTA1 GINS4 GMCL1 GNA15 GNAT3 GNRHR GOLGA6L4 GPR151 GPR17 GPR62 GPRC5D GRAMD1C GRIN3B HIGD1C HLA-DRB5
HNRNPA3 ICAM4 ICAM5 IGFL3 IGSF1 IL5RA IRX5 ISL2 JAML KCNJ4 KDELR2 LANCL3 LHFPL7 LITAFD LOC122539214 LPO LYL1 MAPK7 MARF1 MMEL1 MRPL30 NACA2 NELL1 NLRP14 NOA1
NSG2 NUDT11 NUGGC NWD2 OR14A16 OR2AJ1 OR2F1 OSGIN1 OXA1L P2RY2 PCDHB7 PCDHGA3 PCDHGB5 PDC PDYN PGLYRP2 PHF24 PITX3 PLA1A PLA2G2A PLAG1 PLEKHA6 PNMA8B POLR3H POM121L2
POTEI POU4F1 PPBP PTH PTPN7 PTPRC PTPRH PUM1 RASEF RASGEF1B REN RIIAD1 RTN1 RTN2 S100A2 SAMD4A SAMD9 SCN2B SCNN1B SCRG1 SETSIP SLC22A9 SLC28A1 SLC39A4 SLC46A3
SLC5A1 SLC5A7 SLC5A9 SLITRK3 SMARCC1 SORBS1 SPDEF SPDYC SPINK14 SPINT3 STMN1 SULT1A2 SUSD2 SYT15 TEKT1 TEX13C TEX35 THSD1 TMCO2 TMEM88 TMIE TMPPE TMPRSS11F TNFRSF19 TNFRSF9
TNNI1 TPTE TRIM15 TRPV5 TTC9 UCN UQCRB USH1G VCAM1 WFDC6 ZBTB39 ZEB2 ZNF454 ZNF492 ZNF534 ZNF541 ZNF774
